# Sequencing Bt142 Ts603 Lines GSE138858 1

Organism: Homo sapiens
Source: Enrichr library RNAseq Automatic GEO Signatures Human
Set type: genes differentially expressed between conditions of a GEO RNA-seq study

Up-regulated or higher (250):
PFN2, MYO10, ALDOC, PGRMC1, RAB31, CPM, NIPAL3, IL13RA1, SNX22, ASTN1, SATB1, VXN, PLOD2, RAB6A, RUNX1, PLPP3, PCDHGA9, PLLP, GRIA2, FLRT3, CELF2, ZCCHC24, PEAK1, ABAT, MAP3K1,
GRIK4, APC, NCAN, RAI14, DISC1, FAM3C2P, ACAA2, PLEKHB1, LINGO1, BZW2, B4GALT6, JCAD, ABHD2, USP54, GFRA1, ATP8A1, NLGN3, RAB8B, MAP2, ANKS1B, CACNA2D1, HSPA12A, AZGP1, H2AZ2, FKBP9,
ALCAM, TRIM48, SULF2, ATP1B1, ATP10B, WNT5A, PIEZO2, LYPD6, FAM107B, SEPTIN4, PTPRD, KLHL7, EPB41L4A, LEF1, PLP1, NUP42, JPH4, NCAM1, NID2, RHOB, TRO, BCHE, ZMYND8, MGA, SLC1A4,
HMGA2, ZNF608, ZCCHC12, CLU, KLF12, OLIG1, KCND2, SEZ6L, SLC39A6, GAB2, ADAMTS3, COBL, SPIRE1, KAT2B, ATP2B2, SRSF8, EGR1, ANK3, CHD7, RAB2A, NMNAT2, GNAL, JAM2, KANK1, CTXND1,
CCND1, CHRDL1, REV3L, ATCAY, UBL3, BMP7, DDAH1, AFDN, MRPS25, SPRED1, ST7, EHD4, TRIM9, DLL1, FAM110B, SYNM, S100B, FUT9, MAGED2, RHOBTB3, EBF3, MYH10, PLAT, PLEKHH1, XYLT1,
CTTNBP2, KLF13, FAM3C, OLIG2, NTRK2, ING3, GRIA4, LSAMP, HYCC1, EPHB1, ITGB8, NCKAP5, EFNB2, CTNNA2, PCDH9, CPS1, PRKCD, QKI, TRIO, POPDC1, DGKI, SMOC1, BEX1, SNX1, RBPJ,
RFLNB, DNAJC6, AMOT, TRAF3IP2, SEPTIN3, ILDR2, ARHGAP42, PHLDA1, SGK3, RP1-152L7.5, ITPRID2, DOCK10, TSPAN7, PIK3R1, NF1, LRRK2, GNB1, ZEB2, LYPD1, GPNMB, NT5E, PTN, EPN2, VGF, HIPK2,
P2RX7, STXBP5L, SLC44A1, MAGI2, FREM1, CA12, SOX6, FSCN1, HAPLN1, EBF2, ZNF704, LSM8, STK32B, MBNL3, SOX2, ACTN2, SERPINE2, PCDH7, TMOD2, SCG3, MET, GNG2, SEMA5A, PLEKHH2, PDLIM3,
SALL3, CAPZA2, RNF144A, TMEM255A, SLITRK2, BEST1, GOLGA8A, MAPRE2, GLCCI1, MTURN, KCNJ10, PREP, PHLPP1, FGF12, SARAF, TSC22D1, SOX11, VIM, SLC35F1, CA14, PRSS23, ST3GAL5, SRGAP3, DHRS2, TACC1,
GRIA3, ST8SIA5, EDNRB, EPAS1, ZSWIM6, LAMA4, TSPAN12, TUBB6, BCAN, PGM2, CNTN1, PKDCC, ANTXR1, FRMD5, FUBP1, DPP10, RAP2A, DNAJC1, NXPH1, SH3D19, LHFPL3, ERBB3, LRRN1, MAGI1, GAD1

Down-regulated or lower (250):
CD276, ANXA2, APCDD1, PLXND1, FMNL2, ACSS2, ST6GAL1, KIAA1671, LDLR, FAM117A, SRPX, ST8SIA3, CDH5, PCDHGB7, GOLIM4, CREB3L1, STOM, SWAP70, PSMB8, SLIT1, VCL, PGM2L1, KDR, PALM2AKAP2, FRMD3,
GSTP1, ERRFI1, TP53I11, SPP1, CTNNA1, DENND2B, CHPF, GLG1, YAP1, CGNL1, CEMIP2, COL5A2, WIPI1, NTS, LAMA5, NPR1, PDHA1, NRP1, DEAF1, EHD2, TRDC, THSD7A, OSBP2, TMEM154, S100A6,
LRATD2, SYNJ2, POGLUT3, DGKZ, PCDH12, RPL8, HEG1, TAGLN2, PRELID3B, FN1, NME4, TM4SF1, HLA-E, CCN4, MYH9, SPOCK1, CLMP, LIPA, ABHD4, UTRN, ACO1, DOCK6, NEFL, EXT1, TFE3,
RHOJ, STC1, SPON1, PXN, SPARCL1, KITLG, NUPR1, NUAK1, TNFRSF19, IGFBP3, NHSL1, NSMF, PTX3, C1orf226, NSDHL, COL27A1, SHROOM2, CDHR1, CHRNA3, B4GALT5, MVD, B3GALNT1, SLCO2A1, ITPR3, EPHA2,
BCAT1, PPL, LMO2, SLC1A3, DENND2A, MYO1B, NOS2, CAMK2D, LMNA, VSNL1, KLHDC8A, PSMB9, CBLN1, ALDH7A1, PTPRO, KCNQ2, LHFPL6, SYTL5, TRAK2, MYORG, PLCE1, NPTX1, RAPGEF5, TRPS1, SPOCK2,
TENM2, NOTCH3, IGFBP5, HLA-B, PLS3, NRBP1, NQO1, MAPK8IP1, PGBD5, ARHGEF6, CALCRL, GFAP, KANK2, SOX9, RASSF9, NYNRIN, TMSB4X, HK1, AGT, NUP210, CHL1, ATXN1, PAM, NIBAN1, NR1D1,
CDC42EP1, RPL22L1, CPVL, ARSJ, SIPA1L1, RFFL, SERPINH1, FDPS, BMPER, CLIC1, MFAP4, BMPR1A, CALM1, NHSL2, RTN1, PODXL, AHNAK, TMEM178A, RPH3A, TP53, NADK2, SPATS2L, DBNDD1, FOSL2, LGALS1,
EMP1, NT5DC2, SMYD2, ILK, NFATC2IP, CDH6, DRD2, BRINP3, CASP3, RBM3, RAB6B, CSRP1, ITPKB, DUSP5, SHC1, DPYD, SVIL, SMPD1, MMP2, ANKH, SLC43A3, DLG5, RPL7A, MDFIC, CCDC80,
GRIK1, NRCAM, DHCR7, CD44, TMEM170B, HLA-C, RASSF5, FOXG1, ACTN1, LAMA1, PDE3B, TXNDC5, GLIPR2, TEAD2, ST3GAL4, LDHA, EBP, ABTB3, NEDD9, MSMO1, TNC, CPE, EPHX1, S100A16, PPP1R18,
LRRC17, SCG2, CBS, SPARC, ELK3, GMPPA, TESC, CYFIP1, CST3, MPPED2, NINJ1, KCNJ2, ADAM19, TSPAN5, GAPDH, C1QTNF6, TNFRSF1A, CNR1, DYNC2I2, NPNT, HMCN1, NPAS2, PLXNA4, GTF3C1, ZFP36L1

Study: GSE138858
